Organism: Homo sapiens
Source: Enrichr library LINCS L1000 Chem Pert Consensus Sigs
Set type: genes differentially expressed after treatment with a drug or compound
Resource: https://maayanlab.cloud/sigcom-lincs/#/Download

Up-regulated or higher (249):
ACOX2, ACP5, ACSL3, ACTN1, AKR1B1, ALDOA, AMIGO2, AQP3, ARMCX1, ARMCX2, ARPP19, ATP5MG, AURKB, BEX4, BST2, CA12, CAMK2N1, CASD1, CASP10, CCDC85B, CD151, CD200, CD37, CD52, CD74,
CENPF, CEP68, CHGB, CHST1, CKAP4, CKB, CLCA2, CLEC3B, CLNS1A, COCH, COL4A3, COL4A6, COMP, COX6B1, COX8A, CPEB1, CREB1, CRIP1, CRIP2, CTNND1, CTSZ, CYCS, CYTIP, DACH1, DAPK1,
DBN1, DDX3Y, DEGS1, DEPTOR, DHCR24, DHCR7, DNMT3A, DPYSL2, DSP, EIF1AY, EIF3F, EIF3K, ENO1, ENO2, EXT1, F2R, FADS2, FAM13A, FAM162A, FASTKD1, FBLN5, FCER2, FIS1, FLNA, FOLR1,
FSCN1, FXYD6, G6PD, GALNT6, GAPDH, GCG, GLS, GNAS, GPI, GPX3, GRB14, GSDME, GUCY1A1, HACD1, HDAC9, HES1, HIGD2A, HPGD, HSPA8, IARS2, IFIT1, IFITM1, IFITM2, IFITM3, INHBA,
ITGA4, JUP, KCNK3, KCNS3, KDELR1, KDM5D, KHDRBS3, KLHL23, KRT14, KRT5, KRT6A, KRT6B, KRT7, LAPTM4B, LGR4, LIMCH1, LRRN3, LSP1, LTF, LUM, LY6E, LY96, MAGEA3, MAGEA6, MAP7,
MARCKS, MCOLN1, MCUB, MFAP5, MLLT11, MRPL23, MTA1, MTCH2, MYB, MYBL2, MYH10, MYLK, MYO1D, MYO5C, NDN, NDST1, NFASC, NFKB2, NNAT, NR1H2, NT5E, OBSL1, OSBPL10, OXA1L, PBX3,
PCLO, PCNA, PCSK1N, PCYOX1, PDCD4, PDE2A, PDLIM7, PEG10, PFKM, PIEZO1, PKM, PLAT, PLOD2, PNMA2, PNMA8A, PODXL, POLR2L, PON3, PPID, PPP2R1A, PRAME, PRG2, PRKAR2B, PRPF19, PSRC1,
PTGIS, PTP4A3, PYCARD, RAB38, RBM3, RNASE1, RNF144A, RNF167, RPS4Y1, RRS1, RSL1D1, RTL8C, RTN3, S100A2, S100A7, SEMA3C, SEMA4C, SERPINE2, SF1, SFRP1, SFRP4, SGPP1, SI, SLC25A14, SLC25A6,
SLC26A2, SLC3A1, SLC43A3, SLIT2, SLPI, SND1, SORBS2, SOSTDC1, SOX11, SPP1, SPRR1B, SQLE, SST, ST6GAL1, STIP1, TACSTD2, TADA3, TAGLN, TAGLN2, TBC1D4, TCL1A, TENM4, TGFB1, TGFBR2, THBS2,
TLN1, TM4SF1, TMEM14B, TMEM45A, TNFAIP8, TNIP1, TPD52, TRAPPC3, TRIM28, TSPAN12, TSPYL4, TSPYL5, TUBA1A, TUBA4A, TUBB3, TUBB4B, TWF2, TXNDC9, UQCRFS1, WASF1, WFDC2, ZNF146, ZNF217, ZNF667

Down-regulated or lower (247):
ADGRG2 ATG3 TSPAN8 EIF5A CLU FGF13 SERPINA3 MBNL2 LGALS4 MID1 IKZF1 LAMA3 PDE4D ERAP2 GLA CYP2C9 CST4 CGRRF1 REG1B UBE2B NKG7 CD38 CST1 SLC7A11 CHMP6
C4BPA PDZD8 E2F2 DIO1 GZMH ZBTB16 GBP1 CHAC1 DCLRE1C SHC1 COL6A3 MSLN CCL4 TNFRSF10B CD8A PLS3 SYBU TFPI CD3E IRS2 PIR DNAJA3 FOXF1 RHOBTB3 TM9SF3
RELB MT2A PAPSS2 PTGDS LYZ ADH1A GPX2 CTSE CNDP2 ADIRF SORD REG1A CHST2 CD3D CXCL9 CASP7 GBP2 ANXA2 PF4 TMED5 IDE TMT1A ATP1A2 VSNL1 CST7
IL15RA HEXB SLC38A1 OSR2 SLC30A1 STOM ITK ARAP2 MXI1 VDAC1 GCLC GZMB CYP1A1 ATG14 SGPL1 MT1F MT1X TENT5C RAB11FIP2 MYBPC1 SAT1 GATM SMOX GZMK TBX3
JAK2 ASS1 SLC16A1 TLR4 GNLY FGG XBP1 LMO2 APCS SAR1A STUB1 MT1M CXCL10 AQP9 SNAP23 CPD ABHD5 ZNF185 UFD1 KLRK1 PPP3CA TGIF1 ZNHIT6 EPHB2 TPK1
NPL ATF3 USP12 GDF15 GC ALDH6A1 HNRNPA1 APOC3 GZMA CHEK2 RGS13 TAP1 DEFA5 HSPB8 SPRY2 CXCL2 GLUL TM4SF4 EGFL6 DDX21 MAFB FKBP5 ANXA1 APOL6 ZEB2
PRF1 VWF CYP2E1 NEBL HBB MAOB ENOPH1 MKNK2 AZGP1 PRDX2 PSAT1 MAPK13 F3 COLEC12 TLR2 SRPX2 PRPH ACO1 AADAC PLAAT3 BHMT BTG3 ORM1 CDC45 ACSL5
MT1HL1 KLHL21 CYP2C18 LIPG MMP1 SAMD4A TPST2 ABCD3 DDIT3 JARID2 ITM2A GK SERPINB5 IL1R1 LRP4 S100P ZHX2 MT1G APOA2 CCL5 TMEM35A RCAN1 ETNPPL SLC12A2 MT1E
IFRD2 STC2 HOPX FOXJ3 KLF4 ATF4 IL17RB PSMD11 ERAP1 IFI27 SLC6A14 REG3A RAB29 COL5A2 SLC1A3 AVPI1 DKK1 RCL1 LGALS3 APOB SLC6A1 RPP38 LAMA4 DOCK9 GJA1
SERPINA5 TESC DDAH1 FCGR3B APOC2 PRKCH SERPINA1 MT1H P2RX5 CTSW VNN1 TRAPPC2 ASNS GALC CD96 HSD11B1 KANK1 PHLDA1 MAP1LC3B SPINK1 CYP3A5 SLC7A1

Gene set: Ganaxolone
